Gene set: CPC019 A549 24H-BRD-K02920722-10.0
Species: Homo sapiens
Database: Enrichr library LINCS L1000 Chem Pert
Set type: genes differentially expressed after treatment with a drug or compound
Resource: https://clue.io/

Up-regulated or higher (107):
- ABI2 (abl interactor 2)
- AKAP13 (A-kinase anchoring protein 13)
- AKAP17A (A-kinase anchoring protein 17A)
- ALDH7A1 (aldehyde dehydrogenase 7 family member A1)
- ALG8 (ALG8 alpha-1,3-glucosyltransferase)
- ANKRD12 (ankyrin repeat domain 12)
- ARHGEF17 (Rho guanine nucleotide exchange factor 17)
- ARHGEF18 (Rho/Rac guanine nucleotide exchange factor 18)
- ARID4B (AT-rich interaction domain 4B)
- ATP2B1 (ATPase plasma membrane Ca2+ transporting 1)
- ATP6V0A1 (ATPase H+ transporting V0 subunit a1)
- BOP1 (BOP1 ribosomal biogenesis factor)
- CARD10 (caspase recruitment domain family member 10)
- CD63 (CD63 molecule)
- CDH3 (cadherin 3)
- CEP76 (centrosomal protein 76)
- CHAC1 (ChaC glutathione specific gamma-glutamylcyclotransferase 1)
- COL4A3 (collagen type IV alpha 3 chain)
- COPS7B (COP9 signalosome subunit 7B)
- COPS8 (COP9 signalosome subunit 8)
- CREBBP (CREB binding lysine acetyltransferase)
- CRTAP (cartilage associated protein)
- CXCR5 (C-X-C motif chemokine receptor 5)
- CYCS (cytochrome c, somatic)
- CYP4A11 (cytochrome P450 family 4 subfamily A member 11)
- DBP (D-box binding PAR bZIP transcription factor)
- DCAF11 (DDB1 and CUL4 associated factor 11)
- DTX2 (deltex E3 ubiquitin ligase 2)
- DUSP6 (dual specificity phosphatase 6)
- EPOR (erythropoietin receptor)
- ETF1 (eukaryotic translation termination factor 1)
- FERMT2 (FERM domain containing kindlin 2)
- FRMPD1 (FERM and PDZ domain containing 1)
- FRZB (frizzled related protein)
- GOLGA2 (golgin A2)
- GPATCH8 (G-patch domain containing 8)
- HDC (histidine decarboxylase)
- HSPG2 (heparan sulfate proteoglycan 2)
- HTR2C (5-hydroxytryptamine receptor 2C)
- HTR3A (5-hydroxytryptamine receptor 3A)
- HTR5A (5-hydroxytryptamine receptor 5A)
- HUNK (hormonally up-regulated Neu-associated kinase)
- HUS1 (HUS1 checkpoint clamp component)
- ICAM2 (intercellular adhesion molecule 2)
- IGF1R (insulin like growth factor 1 receptor)
- IL16 (interleukin 16)
- IL17RC (interleukin 17 receptor C)
- IL22RA1 (interleukin 22 receptor subunit alpha 1)
- INPP1 (inositol polyphosphate-1-phosphatase)
- INTS9 (integrator complex subunit 9)
- IPO9 (importin 9)
- IQSEC3 (IQ motif and Sec7 domain ArfGEF 3)
- ITGA2B (integrin subunit alpha 2b)
- ITPR1 (inositol 1,4,5-trisphosphate receptor type 1)
- ITSN2 (intersectin 2)
- JMJD7 (jumonji domain containing 7)
- KBTBD2 (kelch repeat and BTB domain containing 2)
- KLHL22 (kelch like family member 22)
- KNG1 (kininogen 1)
- LAMB4 (laminin subunit beta 4)
- LIMK1 (LIM domain kinase 1)
- LSR (lipolysis stimulated lipoprotein receptor)
- MARS1 (methionyl-tRNA synthetase 1)
- MLEC (malectin)
- MPZL1 (myelin protein zero like 1)
- MRPS16 (mitochondrial ribosomal protein S16)
- MYOZ1 (myozenin 1)
- NCR1 (natural cytotoxicity triggering receptor 1)
- NPAS2 (neuronal PAS domain protein 2)
- NPEPL1 (aminopeptidase like 1)
- NPRL3 (NPR3 like, GATOR1 complex subunit)
- NR4A2 (nuclear receptor subfamily 4 group A member 2)
- NRXN3 (neurexin 3)
- NSUN6 (NOP2/Sun RNA methyltransferase 6)
- PAK1 (p21 (RAC1) activated kinase 1)
- PHKA1 (phosphorylase kinase regulatory subunit alpha 1)
- PIGH (phosphatidylinositol glycan anchor biosynthesis class H)
- PPFIBP2 (PPFIB scaffold protein 2)
- PPIA (peptidylprolyl isomerase A)
- PRAF2 (PRA1 domain family member 2)
- PRDM4 (PR/SET domain 4)
- PREPL (prolyl endopeptidase like)
- PSG1 (pregnancy specific beta-1-glycoprotein 1)
- PTMA (prothymosin alpha)
- QKI (QKI, KH domain containing RNA binding)
- RAI14 (retinoic acid induced 14)
- REEP4 (receptor accessory protein 4)
- RPA1 (replication protein A1)
- RREB1 (ras responsive element binding protein 1)
- RTN3 (reticulon 3)
- SIRT3 (sirtuin 3)
- SLC25A13 (solute carrier family 25 member 13)
- SOS2 (SOS Ras/Rho guanine nucleotide exchange factor 2)
- SYNRG (synergin gamma)
- TALDO1 (transaldolase 1)
- TANC2 (tetratricopeptide repeat, ankyrin repeat and coiled-coil containing 2)
- TAOK2 (TAO kinase 2)
- TBC1D1 (TBC1 domain family member 1)
- TCF12 (transcription factor 12)
- TCF3 (transcription factor 3)
- TICAM1 (TIR domain containing adaptor molecule 1)
- TM4SF1 (transmembrane 4 L six family member 1)
- TNFRSF25 (TNF receptor superfamily member 25)
- UBR7 (ubiquitin protein ligase E3 component n-recognin 7)
- XK (X-linked Kx blood group antigen, Kell and VPS13A binding protein)
- XPNPEP2 (X-prolyl aminopeptidase 2)
- YIPF1 (Yip1 domain family member 1)

Down-regulated or lower (44):
ABCC6 ABHD2 ACO2 ADCY2 AIMP2 AKR1C1 APBB2 ARHGAP25 ATP2B4 AURKA BBX BCL2 BLK C19orf53 CASP1 CASP10 CCDC92 CD93 CDC42 CDC45 CEP85 CETN3 COBL DCTN5 DDX17
DHRS12 DKK3 EHD1 EIF1B EVA1B FN3K GATA3 GDI2 GNA11 GOLGB1 GP9 GRTP1 PCMT1 PGRMC1 PSMA7 SEC61A2 SNTB2 SPX ZNF287
